Organism: Homo sapiens
Source: Harmonizome dataset LINCS L1000 CMAP Signatures of Differentially Expressed Genes for Small Molecules
Set type: small molecule perturbation
Association: gene-small molecule associations by differential expression of gene following small molecule perturbation
Measurement: gene expression by L1000 assay

Increased expression (82):
- 1060P11.3
- AHNAK2 (AHNAK nucleoprotein 2)
- ARAP2 (ArfGAP with RhoGAP domain, ankyrin repeat and PH domain 2)
- ASS1 (argininosuccinate synthase 1)
- ATF3 (activating transcription factor 3)
- CCL20 (C-C motif chemokine ligand 20)
- CCND1 (cyclin D1)
- CD163 (CD163 molecule)
- CD36 (CD36 molecule (CD36 blood group))
- CDKN1A (cyclin dependent kinase inhibitor 1A)
- COL4A6 (collagen type IV alpha 6 chain)
- CSTA (cystatin A)
- CTSK (cathepsin K)
- CXCL10 (C-X-C motif chemokine ligand 10)
- CXCL13 (C-X-C motif chemokine ligand 13)
- CXCL2 (C-X-C motif chemokine ligand 2)
- CXCL8 (C-X-C motif chemokine ligand 8)
- CXCL9 (C-X-C motif chemokine ligand 9)
- CYP27B1 (cytochrome P450 family 27 subfamily B member 1)
- DDIT3 (DNA damage inducible transcript 3)
- DDX21 (DExD-box helicase 21)
- DDX39A (DExD-box helicase 39A)
- DUSP3 (dual specificity phosphatase 3)
- DUSP4 (dual specificity phosphatase 4)
- DUSP6 (dual specificity phosphatase 6)
- EGR1 (early growth response 1)
- EREG (epiregulin)
- FAS (Fas cell surface death receptor)
- FOSL1 (FOS like 1, AP-1 transcription factor subunit)
- GADD45A (growth arrest and DNA damage inducible alpha)
- GAL (galanin and GMAP prepropeptide)
- GCH1 (GTP cyclohydrolase 1)
- GDF15 (growth differentiation factor 15)
- GEM (GTP binding protein overexpressed in skeletal muscle)
- GNPDA1 (glucosamine-6-phosphate deaminase 1)
- HAL (histidine ammonia-lyase)
- HDAC9 (histone deacetylase 9)
- HSPA1A (heat shock protein family A (Hsp70) member 1A)
- HSPA6 (heat shock protein family A (Hsp70) member 6)
- HSPH1 (heat shock protein family H (Hsp110) member 1)
- IER5 (immediate early response 5)
- IL13RA2 (interleukin 13 receptor subunit alpha 2)
- IL2RG (interleukin 2 receptor subunit gamma)
- INPP1 (inositol polyphosphate-1-phosphatase)
- INSM1 (INSM transcriptional repressor 1)
- KCTD12 (potassium channel tetramerization domain containing 12)
- KLF5 (KLF transcription factor 5)
- KRT17 (keratin 17)
- KRT81 (keratin 81)
- KYNU (kynureninase)
- LGALS3 (galectin 3)
- MAGEA3 (MAGE family member A3)
- MBP (myelin basic protein)
- MCTP1 (multiple C2 and transmembrane domain containing 1)
- MMP9 (matrix metallopeptidase 9)
- NCF2 (neutrophil cytosolic factor 2)
- NELL2 (neural EGFL like 2)
- NIBAN1 (niban apoptosis regulator 1)
- NOP2 (NOP2 nucleolar protein)
- PERP (p53 apoptosis effector related to PMP22)
- PHLDA1 (pleckstrin homology like domain family A member 1)
- PLXNC1 (plexin C1)
- PMAIP1 (phorbol-12-myristate-13-acetate-induced protein 1)
- PNP (purine nucleoside phosphorylase)
- PRNP (prion protein (Kanno blood group))
- PRRC2C (proline rich coiled-coil 2C)
- RBP4 (retinol binding protein 4)
- RELB (RELB proto-oncogene, NF-kB subunit)
- RRAGD (Ras related GTP binding D)
- RSL1D1 (ribosomal L1 domain containing 1)
- RUNX3 (RUNX family transcription factor 3)
- SLC35F2 (solute carrier family 35 member F2)
- SOCS2 (suppressor of cytokine signaling 2)
- SOX9 (SRY-box transcription factor 9)
- SPRY2 (sprouty RTK signaling antagonist 2)
- SQSTM1 (sequestosome 1)
- STK10 (serine/threonine kinase 10)
- TDO2 (tryptophan 2,3-dioxygenase)
- TRIM2 (tripartite motif containing 2)
- VNN1 (vanin 1)
- ZNF91 (zinc finger protein 91)
- ZYX (zyxin)

Decreased expression (162):
ABHD2, ABHD4, ACSF2, ADAM10, ADAM12, ADD3, ADGRG1, ALCAM, ALDOC, APOD, ARL3, BASP1, BNIP3, BNIP3L, CA12, CADM1, CALU, CD59, CDH2, CDK2AP2, CDKN1C, CEMIP, CETN2, CFLAR, CKAP4,
CLIC3, CSGALNACT1, CSRP2, CXCL12, CYTH1, DCXR, DEPTOR, DKK3, DSTN, EAPP, ECI2, EFEMP1, EHD3, ELOVL5, ENPP2, ENPP4, ERMP1, EVL, FABP7, FBN1, FDFT1, FKBP14, FN1, FZD7, GALNT1,
GALNT10, GNPTAB, GPD1L, GPX3, GREB1, GSTA4, HEG1, HNMT, HOXA5, HSD17B4, ID2, ID4, IDH2, IDI1, IFIT1, IGF1R, IGFBP3, IGFBP4, IGFBP5, IL1R1, INHBA, INSIG1, ISG15, KDELR3, LAMC1,
LAMP1, LBH, LDLR, LEF1, LGR4, LIPA, LMCD1, LOC730101, LOX, LOXL1, LRP4, MAGED1, MAGED2, MAGEH1, MAOA, MARCHF8, MARCKS, MBNL2, ME1, MLLT11, MRPS16, MSMO1, MTSS1, MYLK, NEDD9,
NPR3, NREP, OLFML3, OPCML, P4HA1, P4HA2, PDCD4, PDGFRA, PDIA4, PDIA6, PHKB, PLAAT4, PLAT, PLCB1, PLPP3, PRSS23, PSAP, PTPRD, QPRT, RARRES1, RASA1, RBP1, RBPMS, RHOB, RPS6KA2,
SCD, SCGB1A1, SDC2, SERPINE1, SERPINI1, SH3BGRL, SIDT2, SKAP2, SKP1, SLC1A1, SLC26A2, SLC4A4, SMYD3, SPARC, SPOCK1, SPTSSA, STC1, STMN1, TCF4, TFPI, THBS1, TMEM14A, TMEM47, TMSB15A, TPGS2,
TPM1, TRAM2, TSPAN13, TXNDC9, UCHL1, VCAN, VKORC1, VLDLR, WNT5A, YPEL5, ZCCHC24, ZMIZ1

Gene set: BRD-A06352508_SB 218078_HA1E_24.0_h_10.0_um
